Gtf2I Williams Behavioural Rescuable GSE128840 1
Homo sapiens, Enrichr library RNAseq Automatic GEO Signatures Human

Study: GSE128840
Set type: genes differentially expressed between conditions of a GEO RNA-seq study

Up-regulated or higher (250):
SCAND3P1, MT-CYB, MERTK, LAMA5, CABYR, RNF208, R3HDM1, CELA2B, OBSCN, MNT, HS3ST3A1, NYAP2, C2orf66, GNG13, BICDL1, ZFP36, SRP68P3, HSPE1P4, CTC-281F24.5, NFKBID, ADAM21P1, DACT3, RP11-329J18.4, RP11-302B13.5, CDK11B,
CT55, FMN2, FAM153CP, MAPRE1P1, HNRNPA1P11, KLF8, RPL21P120, LHX2, GRB14, ING1, MT-ATP6, PRR12, FAM153B, RPS7P11, MMP9, LCP2, RBPMS2P1, AC011330.5, THBS1, SLCO4A1, MXD1, IQCJ, RBM17P1, AC005477.1, LGI4,
RCN1, NEUROD1, PCDHA12, FSHR, PLCD4, ATXN2L, LRRC10B, CHERP, ZSCAN31, H2BC3, NBPF19, RP11-51F16.8, GULP1, ZNF215, MTND4P12, RPS6KA6, RP11-299A16.1, LIAT1, ZNF887P, ZNF878, PADI4, MTND2P28, FAM81B, RAD51AP2, RGS14,
AC069542.1, GRAMD1C, GRHL1, ADRB3, MT-ND1, AHDC1, MKNK1, NOVA2, TERF2, PNMA6B, RP11-321N4.5, GAPDHP23, HEXIM1, PDE3B, DPY19L2P1, HABP2, TSPAN14, LRRN4, ATN1, KCNV2, LDOC1, HSPA8P1, CTC-398G3.6, CRYZ, AL135745.1,
ONECUT2, ASB2, CH17-164J11.1, C3orf52, HNRNPUL2-BSCL2, ANKRD30A, MT-ND4, RAD23BP1, UTP3, AC008810.1, CEBPB, EMP1, PABPC1L2A, DDB1, ABCA10, DTNBP1, S1PR3, NPM1P39, AL022397.1, LRRFIP1, PIANP, ZEB2P1, BANF1, FREM2, HIVEP3,
CIAPIN1P, FFAR4, BRD4, AC015688.3, SHC1, C5AR1, JUN, PCDHGB3, IFNA21, CSF3, PRRG3, RTP5, NFIL3, ATP1B2, EIF4BP2, NEFM, TSPAN33, AC093616.4, ZMYND8, RPL31P2, KRT8P31, NHS, PCDHB9, CACNA1D, TMEM108,
COL4A2, LL0XNC01-16G2.1, RNF133, SRRM3, CYP4F62P, RFLNB, RP11-564D11.3, CEP126, PTPN2P1, METTL21C, SPCS2P4, IPO8P1, HAO2, SLC24A4, PRR36, HCN4, PPM1J, OLA1P1, GDF15, MYBPC2, SERPINF1, PRRT1, PNMA5, CCND2P1, RND1,
NPHP4, TGFB2, KDM6B, CERS3, CNTN3, S100A12, RNF148, HSPA6, CACNA1A, ZNF831, TNNT2, ACBD7, EPHA6, BCL6, TDRD9, SYCE2, RPL5P3, RP11-542C16.2, ANKRD18B, TSSK3, AC026369.1, PCDHB7, FAM163A, LINC02881, CTB-63M22.1,
CNGB1, RP11-598P20.5, AP000275.65, POM121L1P, PMS2P6, CTD-2544L4.1, XXBAC-B444P24.10, IGSF9B, ZBTB45P1, SYN3, MT-ND5, TCTN2, RPS3P6, RP11-3J10.7, RP3-370M22.8, ARL2-SNX15, RP11-314N13.10, MT-ND6, RAB11FIP1, MT-ND4L, MAPK9, RTL5, FOXD4L3, S100A8, COL6A1,
SHANK1, MT-ND2, ZBBX, KCNQ4, LRTM3, RP11-819M15.2, GPRC5A, CFAP61, RFX3, PHB1P13, FOSL1, TWIST2, OSM, INHBA, GLP2R, MAST4, SAFB, MT-ATP8, CDKN1A, AP000350.10, FILIP1L, CACNG8, NSFP1, EZHIP, IMPDH1P11

Down-regulated or lower (250):
RP11-822E23.6, RP11-454P7.3, CX3CR1, CAPN3, FOLH1, ERMN, IFI27, SELPLG, MCUB, SLC25A13, ITM2A, ENPP6, DAAM2, ANLN, TRAM1L1, HOXD1, LRRC8D, BP-2189O9.2, GJB1, GIMAP1-GIMAP5, SLC31A2, TBL2, OPALIN, NOTCH3, MYRF,
PLEKHH1, TMEM87A, IFNGR1, DNER, DEPTOR, SPATA22, CDK2AP1, NBPF12, TUBA1A, SYT6, FRG1CP, ARHGEF37, ST18, ALDH1A1, PLPPR1, VPS37D, FZD9, NT5DC1, SUCNR1, PDPR, MAP6D1, DACH2, P2RY12, ANKRD20A7P, CREG1,
ARRDC4, RTP4, HS3ST5, HEG1, CARNS1, RPSAP53, IPO13, MOG, TMTC4, SNX18P12, DBX2, ELN, RP11-903H12.5, ALG1L1P, HCG22, HS3ST4, CNN2P8, MRC2, RFC2, FOXS1, IVNS1ABP, DMBT1, RP11-1275J23.3, NXPH4, SLC35A5,
NOC2LP1, LILRA4, SNORC, ERBB3, RP11-313J2.1, ROBO4, NOS1, CNDP1, RNASE1, PLP1, SLC40A1, SNX6, ABHD11, SPOCK3, ACY3, CLDN11, SCD, CRHBP, NMD3P1, MEI4, ANXA8, ITIH5, EIF4H, FGF1, COXFA4L2,
ENPP2, RHOU, GTF2I, NID2, TMEM204, TMBIM4, ANKRA2, PRKCQ, SULF1, SEMA3E, HDAC11, TF, H3C7, UNC5C, DBNDD2, STX1A, HLA-DMB, VCAN, CDH24, RERGL, ANO4, PLCB2, SEMA5A, TMEM144, MAG,
SCARB2, TMEM140, GIMAP6, PDE1C, CABP7, STING1, AC009014.3, NSUN5, ANKRD20A17P, CTD-2370N5.3, AC013264.1, OMG, GXYLT1P5, LIMS2, ZDHHC9, PALD1, RP11-408P14.1, TYMS, RP11-462H3.2, HNMT, ATP5F1E, CPED1, H2AC20, RCBTB2, FBXO4,
BCAS1, SPESP1, PGM5, PSEN1, CLIP2, CNTN2, TMEM37, ZNF300P1, AGA, ABCD3, MOBP, LMO2, DIXDC1, ERMP1, GLDN, AB019441.29, COL9A3, ANKRD30BP1, FILIP1, PLD4, NPY, BP-21264C1.1, GPIHBP1, CCND1, EVI2A,
A2M, CHN2, SOX17, PAQR4, GIMAP8, CDC42EP1, CNP, SLC38A5, PYURF, RP11-432B6.3, OAS2, PDGFRA, KCNE5, TIE1, CLCA4, THA1P, NAMPTP1, FLI1, CYB561D2, TMEM63A, NSL1, SEMA3G, KL, RAMP3, SLCO1A2,
KRT17, KLHL5, RASSF2, BX004987.1, SETD7, BAZ1B, ELOVL1, LRRC17, LSR, ZNF658, ISLR, BCL7B, SNHG32, MBP, TTYH2, UBA7, GIMAP7, P2RY13, SAMD9, VWA2, HHIP, ZNF727, FAM107B, THEMIS, AIF1L,
ABCG2, RP11-755J8.1, SEPTIN4, BUD23, CD177P1, NMB, RP11-815J4.6, ADAMTS18, SYNJ2BP-COX16, SLC44A1, RGS18, HAPLN2, NEU4, MFSD1P1, MCAM, GPR37, TNFSF10, CAVIN1, SLC16A1, RAB3B, NET1, DKK2, CRYBG3, UGT8, RP11-241F15.3
